Gene set: Mouse Cerebellum Unipolar Brush Cell Markers PMID19013282
Species: Mus musculus
Database: Enrichr library HDSigDB Mouse 2021
Study: PMID:19013282
Set type: gene signatures collected for Huntington's disease research
Resource: https://www.hdinhd.org/

Genes (470):
Fam149a, Cbarp, Inafm2, Smarcd3, Nop10, Galt, Coq5, Wnt10a, Epb41l4a, Mdga1, Adi1, Ehd3, Psd, Cdkn2d, Zc3h3, Tceal7, Cdc42, Nmt2, Tmeff1, Idh3b, Tmem176a, Siae, Fgd5, Minar1, Pnpo,
Klhl13, Chst8, Pitpnc1, Shisal2b, Rab37, Acd, Rhobtb1, Sfrp5, Cldn23, Pcdh19, Homer2, Insm1, Reep5, Snca, Ms4a15, Ppp1r11, Fbl, Plpbp, Otop2, Rgs10, Acrbp, Slc37a3, Tceal3, Rps6ka6, Ube2c,
Ripply2, Vgf, Sema3d, Nudt17, Mab21l2, Gucy1b1, Adcyap1, Kcnq1, Fgf5, Uqcrh, Barhl1, Ip6k2, Mcm6, Rbx1, Lrrtm4, Gsg1l, Serping1, Dcc, Ppp2r5c, Elmo1, Asb2, Adnp2, Gfra4, Ddn, Pla2g12a,
Rtl8a, Optn, Pnma2, Mest, Kcnk2, Haus4, Dgkg, Msantd3, Pknox2, Ankrd63, Rnaseh2c, Nhp2, Sertm1, Vstm2a, Rhov, Chchd3, Map3k6, Nwd2, Glra2, Rhof, Gal, Ccdc166, Akap5, Celf6, Arl11,
Tbr1, Unc5d, Cacna2d1, Trappc2l, Creg2, Adcy2, Tmem108, Arfrp1, Ccdc85a, Ganc, Pcsk1n, Plppr2, Usp11, Isoc1, Sphk1, Ramp3, Glra3, Arhgap15, Minar2, Dynlt2b, Atp5pb, Ubxn2b, Dync1i1, Cgref1, Tenm4,
Dgkb, Fbxw2, Cited4, Snx32, Srm, Fam124a, Pcf11, Stub1, Pcsk2, Pop5, Tll1, Utrn, Thap4, Tgfb1i1, Rab26, Armc10, Ctxn2, Clcf1, Scoc, Tafa2, Tmem179, Polr2k, Frmd4b, Rps27, Snhg10,
Smim26, Acss2, Fbll1, Gprasp1, Med28, Araf, Chek2, Gck, Eomes, Snrpn, Smn1, Fkbp1b, Trpc3, Nfatc2, Prr15, Rps24, Ramacl, Pln, Sgcg, Krt5, Fam221b, Nmbr, Atf3, Syn2, Pgbd5,
Tox, Tnnc2, Mrpl21, Rprm, Htr5a, Vwc2l, Zbtb8os, Ntng1, Lingo2, Clec1a, Gng2, Slc4a8, Ndufaf3, Plpp4, Me3, Jpt1, Obscn, Arsb, Pde1b, Lin7b, Drg1, Chchd2, Tbpl1, Hspb6, Shd,
Dcbld1, Rfk, Cyb5r3, Sytl2, Lrrn1, Rac3, Dnd1, Asic5, Etfbkmt, Lats2, Ppp1r1a, Psmb10, Slc35f2, Perm1, Hs3st4, Osbpl5, Akt1, Podxl2, Cpa2, Hras, Efhc2, Tpbgl, Smyd4, Higd1a, Fbxo16,
Medag, Grp, Resp18, Ripor2, Syt1, Rcan2, Synpo, Apcdd1, Cdkl3, Hoxb4, Elovl4, Armcx5, Lrrc38, Tmem74b, Elapor1, Dact1, Crtac1, Sult4a1, Pkib, Pex5l, Gnas, Zfp37, Tpbg, Gabrr1, Tagln,
Gng4, Khdrbs3, Lrpap1, Perp, Ntf3, Ank1, Ccdc159, Guk1, Uqcrq, Ly6h, Gadd45gip1, Arg2, Mtfp1, Fzd5, Chrna6, Slc24a2, Mtfr1, Cnbd2, Hmgn3, Hspb3, Ndnf, Insig1, Tnnc1, Anapc15-ps, Rasd1,
Hpca, Cend1, Esrrg, Sln, Ddrgk1, Rab3b, Fam163b, Pcdh7, Tnfrsf9, Mmut, Nfkbie, Ccdc38, Ctxn3, Map3k12, Srxn1, Ccdc192, Tfr2, Dclk3, Hcn3, Polr3gl, Snx21, Sntg2, Cit, Grm2, Shisal1,
Lurap1l, Dlg4, Zbtb21, Slc29a4, Cd164l2, Comtd1, Cxcl11, Gjd2, Tm2d3, Marchf1, Uqcc2, Mrps34, Gaa, Enc1, Avpi1, Pex16, Tmem183a, Maf1, Tmed9, Rad23a, Rtn4, Hgd, Mir100hg, Mims2, Klhdc8a,
Pofut2, Ctnnbip1, Rabac1, Stmn1, Patj, Saa2, Neurod6, Pitpnm2, Ica1l, Snurf, Ttc7b, Adra2c, Arhgef25, Tanc2, Drc8, Ccdc167, Arg1, Timp2, Cbln4, Ache, Tdo2, Smim19, Tnfaip2, Ak5, Zdhhc22,
Get3, Ddx25, Ndufs5, Ankrd2, Dusp28, Mrpl28, Scg2, Grm8, Rai2, Rbp7, Slc35f1, Coprs, Mir670hg, Hrh2, Bag2, Cox8a, Samd11, Ankrd24, Pcbp3, Sdhd, Fbxo9, Ndufab1, Nmb, Igf2bp3, Tenm3,
Mab21l1, Lrba, Slc17a7, Plp2, Nrp2, Nek2, Btbd19, Siva1, Adarb1, Pdgfc, Slc20a1, Timm10b, Cdyl, Rgs4, Tceal5, Rgs13, Habp4, Kcnh2, Itga9, Ndufb1, Chchd2l2, Praf2, Mzt1, Acta1, Lysmd4,
Ndufb10, Elmod1, Kcnip2, Aopep, Dusp15, Cntn3, Rassf8, Cib2, Slc9a2, Mtch1, Klc1, Iscu, Elavl2, Gpr25, Caly, Nsg2, Cnih2, Rpp21, Htr4, Sult2b1, Dcaf4, Cenpf, Mgat5, Kcnmb2, Tkt,
Bmp7, Lemd1, Tfpi, Lzts1, Epb41l2, L3mbtl3, Acly, Cep68, Ufsp1, Lmod2, Scn3a, Flywch2, Tmem182, Nrg1, Hs3st2, Pmepa1, Dleu7, Rhbdl3, Pcdh15, Sec11c, Nnat, Akap7, Pacrg, P4htm, Lct,
Plcxd1, Syt5, Ndufa7, Plcg2, Fam110b, Prcd, Dach1, Ndufb2, Rspo2, Itgbl1, Sh3bgrl2, Ap1s2, Dnajc15, Txnrd2, Cct4, Otx2, Kcnn1, Il1r1, Trappc9, Trpm4
